# CPC006 HT29 24H-cyclosporine-10.0

Organism: Homo sapiens
Source: Enrichr library LINCS L1000 Chem Pert
Set type: genes differentially expressed after treatment with a drug or compound
Resource: https://clue.io/

Up-regulated or higher (208):
ABR, ACO2, ACOX1, ACP1, ACP2, ACTN2, ADAM10, ADAMTS5, ADCY2, ADD3, ADH5, AIRIM, AK2, AKAP13, AKR1C1, AKR1C2, ALDH1L1, ALDH3B1, ALG12, ALOX5AP, ANP32A, APEH, APOC4, APOE, APOL5,
APOOL, ARHGAP35, ARHGEF3, ASB4, ASB6, ASCL1, ASRGL1, ATP11B, ATP2A3, ATP6V0C, ATRAID, ATXN2L, ATXN7L1, AVIL, AVP, BARX2, BBLN, BCKDK, BCL10, BCLAF1, BRCA2, BRD3OS, BTF3P11, C1orf56, C2CD5,
C5, CACNA1G, CALM1, CARD10, CASP1, CASP6, CAT, CBLL1, CCDC144A, CCDC91, CCL25, CCR9, CD40, CD81, CDC14A, CDH3, CDHR1, CEP68, CEP72, CEP76, CFHR4, CHN2, CHST5, CLCNKB, CLDND1,
CLN3, CLN5, CLU, CNOT3, CNOT8, CNPPD1, CNTN1, COCH, CPA4, CPD, CPED1, CREB1, CROCCP3, CRTAC1, CRTAP, CSHL1, CXCL11, CYP2J2, DAB2, DCAF10, DCAF11, DCUN1D4, DGCR6L, DHX9, DLEC1,
DNAJC6, DNASE1L2, DNASE2, DNMT3L, DOCK6, DPT, DRD2, DSE, DTX3, DVL2, DYNC2LI1, DYRK2, EDEM3, EIF3A, EN1, ENSA, EPAS1, EPN2, ERLIN1, ERMP1, EZH1, FAM168B, FAM3A, FAXDC2, FBXO11,
FDFT1, FGFR2, FRS3, FSCN1, GART, GDI2, GGTLC1, GRID2, GRM4, GTSE1, GYS1, HBS1L, HCRTR2, HDAC1, HESX1, HLF, HNRNPH2, IL22RA1, INVS, ITGA2, ITGB5, ITGB6, ITSN2, JAK3, JUN,
KAZN, KCNJ5, KLHDC2, LINC03124, LOC100287387, MAIP1, MAPKAPK5-AS1, MBNL2, MCOLN1, MEAK7, MIA2, MNAT1, MPC2, MPIG6B, MVB12B, NOP14-AS1, NPRL3, OR2B2, OSER1, PDLIM1, PGGHG, PKP3, PLS1, POLE2, POU3F2,
PPFIBP2, PPIA, PRKAG2, PROS1, PTGDR, PTPRF, QPCTL, RBM15B, RETREG2, RNF34, RPA2, RRP8, SDHAF3, SLC27A3, SMC1A, SNCA, SOS2, SPACA9, STXBP2, TCF12, THAP11, TMEM39B, TOPBP1, TPM1, TRIM13,
TRIM2, UNC93B1, UTP25, VAV3, VIPAS39, VWA7, XIST, ZBED8

Down-regulated or lower (42):
- ACTR5 (actin related protein 5)
- ADAM5 (ADAM metallopeptidase domain 5 (pseudogene))
- ADRB2 (adrenoceptor beta 2)
- ALAD (aminolevulinate dehydratase)
- ANKRD36BP2 (ankyrin repeat domain 36B pseudogene 2)
- ANO2 (anoctamin 2)
- ANXA3 (annexin A3)
- ARMC8 (armadillo repeat containing 8)
- ASB1 (ankyrin repeat and SOCS box containing 1)
- AVL9 (AVL9 cell migration associated)
- B4GALT7 (beta-1,4-galactosyltransferase 7)
- BBS4 (Bardet-Biedl syndrome 4)
- BBS7 (Bardet-Biedl syndrome 7)
- CACNA1I (calcium voltage-gated channel subunit alpha1 I)
- CASP1 (caspase 1)
- CCDC92 (coiled-coil domain containing 92)
- CCNC (cyclin C)
- CD47 (CD47 molecule)
- CNGB3 (cyclic nucleotide gated channel subunit beta 3)
- CNIH1 (cornichon family member 1)
- DAXX (death domain associated protein)
- DEGS1 (delta 4-desaturase, sphingolipid 1)
- DPY19L2P2 (DPY19L2 pseudogene 2)
- DRAM1 (DNA damage regulated autophagy modulator 1)
- FERMT2 (FERM domain containing kindlin 2)
- FRAT2 (FRAT regulator of Wnt signaling pathway 2)
- GFI1B (growth factor independent 1B transcriptional repressor)
- H2AC8 (H2A clustered histone 8)
- HMGCS1 (3-hydroxy-3-methylglutaryl-CoA synthase 1)
- HROB (homologous recombination factor with OB-fold)
- ITGB5 (integrin subunit beta 5)
- NOP14-AS1 (NOP14 antisense RNA 1)
- OXCT1 (3-oxoacid CoA-transferase 1)
- RPN1 (ribophorin I)
- SATB1 (SATB homeobox 1)
- SMYD3 (SET and MYND domain containing 3)
- STAT5B (signal transducer and activator of transcription 5B)
- TIMM17B (translocase of inner mitochondrial membrane 17B)
- ZSCAN12 (zinc finger and SCAN domain containing 12)
- ZSCAN16 (zinc finger and SCAN domain containing 16)
- ZYX (zyxin)
- ZZEF1 (zinc finger ZZ-type and EF-hand domain containing 1)
